Organism: Homo sapiens
Source: Enrichr library LINCS L1000 Chem Pert
Set type: genes differentially expressed after treatment with a drug or compound
Resource: https://clue.io/

Up-regulated or higher (75):
DAPK1, DLEC1, COPS7A, BEX4, HEBP1, NUDT7, EDA, COL1A1, AGRN, GUCY1B2, PPARG, PROS1, RNF34, INVS, CCR9, CYP1A2, DHRS7, DSTNP2, EDEM3, SYK, RHOV, GYS1, GTSE1, TAX1BP1, RPA2,
PRLH, HIGD2A, JUN, CORO2B, SDHAF3, CAV2, INF2, NOTCH1, BATF, ATP6V1C1, TRIM13, AKR1C2, EZH1, ZNHIT3, ASRGL1, CCL25, HNF4A, HAUS5, ZNF787, ABI2, PMM2, ETV2, COTL1, DNMT3L, CDK4,
BTF3P11, CAV3, CORT, HIGD1B, DCAF10, PHKB, ANGPT2, ESR1, PTK2B, NPRL2, SH3BP5, CCNA2, C5, ERBB3, XK, CST8, GUCY1B1, AHR, DYRK1A, HLTF, APOE, OAT, DENND2D, ERLIN1, ELAVL1

Down-regulated or lower (191):
AAK1, ACOT13, ACTB, ACTR5, ADAM3A, ADAM5, ADCK2, ADCY1, ADGRA2, ADGRE3, AGGF1, AKR1C1, AKT1, ALOX12, ALOX12B, ALOX5, AMBRA1, AMD1, AMH, ANAPC5, ANKHD1, ANKRD12, ANKRD2, ANKRD27, ANXA3,
AOAH, AP4S1, APAF1, APOA1, APPBP2, APRT, ARAP3, ARHGAP26, ARHGDIB, ARHGEF10, ARHGEF40, ARL1, ARL6IP4, ARMC8, ARSB, ASB1, ASNS, ASTN1, ATG4B, ATP5MJ, ATP6V0A1, ATP8B4, AURKA, AVEN, BAD,
BBIP1, BCAR3, BCL2, BCL6, BCLAF1, BICC1, BMAL1, BTD, BTN3A1, BZW1, C22orf46P, C2CD2, C7, C8A, CACNG1, CADM4, CALM1, CALR, CD47, CD68, CD86, CDC16, CDC42EP3, CDH18, CDKL5,
CDKN2D, CENPA, CES3, CETP, CHD9, CHRNA4, CIAO3, CLDN9, CLEC16A, CLEC7A, CLSTN1, CLTB, CNIH1, CNOT4, COL11A2, COL4A6, COL5A1, COMMD8, COPE, COX5B, CRK, CRYBB1, CSGALNACT2, CXCL1, DAXX,
DBN1, DCAKD, DDOST, DDX5, DEGS1, DFFB, DLX4, DNAJC1, DPY19L2P2, DUSP7, DYNC1H1, EED, EGFL6, EIF4EBP1, ELMO1, ENOPH1, ESRRA, FERMT2, FGF18, FGFR1, FGFR2, FN3KRP, FOLH1, FRAT1, FRAT2,
FUBP1, FUT2, FXYD3, GABBR1, GABRG2, GAS7, GDF2, GMIP, GNAS, GNB3, GPATCH3, GPLD1, GRK3, GTF2A1, GUCA2B, GUCY1A2, H2AC4, H2AC6, H2AC8, H2BC5, HAMP, HIF1AN, HMGCS1, HNRNPC, HROB,
IARS2, IDH3G, IGF1R, IKBKE, IL1B, IL27RA, ITCH, KIFBP, KNG1, LAMA3, LDAH, LHCGR, LINC01558, LINC01565, LMX1B, LSR, NENF, OR7C1, OXCT1, PAFAH1B1, PCMT1, PEX11A, PIGB, POP4, PPP1R13B,
PTPRC, RPL39L, RPN1, RRN3, SACK1E, SHC1, STAT5B, TGFBR2, TIMM10B, TIMM17B, TOMM34, TRAM2, WASF3, XBP1, YKT6, ZC2HC1C

Gene list: CPC006 HCC515 24H-niclosamide-10.0
